ZNF91 (DataSet_01_123)
Homo sapiens, KnockTF

Method: differential expression after knockdown or knockout of a transcription factor or cofactor; direction is not given

Most changed genes, in the source's order (500):
POSTN, ZNF91, CLDN1, SULT1B1, POPDC1, TMED10, KIF5C, PAPSS2, GBP4, FAM114A1, DIABLO, CTSO, TMCO1, ANXA1, SI, WDFY1, CNIH3, MSN, IDO1, KLKB1, IFNL2, DDAH1, PICALM, E2F8, MMP23B,
LIN7A, KBTBD8, CREB3L1, CASP6, STOX1, ZNF429, ENPP2, CAPN2, CXCL11, SCN7A, ZDHHC20, TC2N, PLCE1, ZNF253, CHRM2, GLIPR1, OR6K2, ZNF681, HPSE, COLEC10, RBM23, CRYL1, EFR3B, WIPI1, CDK19,
CXCL10, TBC1D4, GLDC, SERF1A, ACTA2, MR1, CALM2, PGCKA1, BMAL2, TNC, KCND2, PREX2, RASL11A, VANGL1, OSTCP1, ITGA4, GJB2, EIF4H, NIPA1, EPHA6, FUT8, GDI1, SNTG1, EIF2S2, ELOVL2,
C5orf22, RNASE3, RASEF, LRRTM2, UBE2D1, RETREG1, SHTN1, GPR137B, GPR37, PTPN11, SERPINB9, TNFRSF1B, CDH11, CXADR, BTBD10, POLR3K, TGFB1I1, NCKAP5, CABCOCO1, CTNND1, TAPT1, F11R, ZNF675, TNFSF4, IGFBP7,
ZWILCH, H2BC6, RBM11, ELOF1, AAGAB, DICER1, DSE, GLCE, DYNLT3, SLC26A2, FOXG1, ZNF93, HLA-DPB1, MSANTD3, RPL23AP64, SOCS4, ARK2N, PATJ, SAMD9L, TGFB3, PDE1C, ICE2, UVRAG, SATB2, MAP2K6,
DOCK11, RALGPS1, DCAF6, HEY1, RNFT2, CREB3L2, SLC6A15, SLC23A2, FAM8A1, LOXL2, ACADSB, TMEM167A, SIAE, TMEM45A, HSPB1, CHPF, CALB1, SLC16A9, H3C1, NUCLEOLIN, KIF1B, TPD52, C5, VAMP2, ISLR,
EML1, ZNF680, NAV2, SF3B3, GINS2, MYEF2, ECM1, AGBL3, SLC20A1, PRSS1, LHFPL6, ARL6IP5, ZNF254, GOLPH3L, ADAMTSL3, DCBLD2, NOL9, OR7A17, SLCO1C1, MAL2, TDP1, P3H1, LUC7L2, STK26, SMU1,
FAM111B, TMEM41A, MGP, CD46, SYT11, SLC39A8, PBK, CCN2, SLC25A51, CAV1, SLC31A1, KHK, AJAP1, ASCC1, TSC1, TMEM62, TGFB1, CACNB2, IFI44L, NRP2, CST2, ZNF616, PSMB9, HLA-DPA1, EML4,
SLFN5, TMEM267, PPP3CA, TTC39A, ASIC1, EIF4E, SPRING1, RAB31, RAB2B, ZNF271P, SLC16A1, BMP4, PRKAB2, LNX2, TXNDC12, RASA4, TSLIG1, MAN2A1, PYGL, ANGPTL2, USP28, FIGN, BGN, CTSC, ZNF273,
CKAP4, SNAI2, CLDND1, C21orf91, UBE2W, GRPEL1, RAB2A, SCUBE1, EXPH5, SCD5, DUSP14, ECE1, MLEC, TRIB2, EPCAM, THY1, ANXA5, CSNK1G3, KATNAL1, PLPP3, NCAM1, SERPINB8, TAP1, SLIT3, ATP8A2,
IFI30, RGS5, IL1RAPL1, C2CD5, ANP32E, ARL2BP, AEBP1, XCL1, PGK1, RPL17, PPP1R1A, PIEZO2, UHMK1, RTKN2, CDC42SE1, GNAI1, PANX1, CCNT2, CAMK2N1, OR52W1, MED27, CCNB1IP1, FRMD6, GLIS2, MAP3K2,
ZNF525, RAP1B, RAB18, BACE1, CHST1, NARF, TOMM20, CEP19, ANGPT1, SNTB1, ATP5MGL, PLSCR4, KLF10, ENOPH1, HLA-DRA, NLGN1, MYB, MCAM, SRD5A3, MRPL17, ATP10D, NID1, GLRX, TAL2, CD74,
UHRF1, RAB8B, TPK1, HLA-DMA, PPP2R3C, CYP2R1, MRPS27, BRMS1L, PIPSL, DERL3, APOBEC3H, CLMP, QTMAN, SDC2, BTG1, EPS8, ERAP1, HGSNAT, DNAJC6, ADO, METTL14, TBX20, DUSP8, PSD3, EMILIN1,
ATAD5, RTTN, NOLC1, BCAT1, BBS12, SYNDIG1, EEA1, SPC24, CELF2, CD2AP, RAF1, LOC92973, CCDC144BP, TUBA4A, CORO1A, JPX, CDK1, ARL15, RELL1, ACOT13, SULF1, ORAI2, SPARC, GNG4, BHLHE40,
MAP3K3, GOLT1B, QKI, MPHOSPH6, PDE3B, TCF7L2, ARHGAP33, P3H4, BEX2, S100A7, NECAP1, KIF20B, ARG2, OLR1, PLAAT4, TGOLN2, KITLG, FERRY3, CDON, CYB561A3, PIP4P1, EDEM3, NCK2, ENTPD1, PLAAT3,
EIF5A2, PPIL3, RAP2B, TASOR, GRK4, FMNL2, WARS1, CCNE2, OR5AK2, IRF1, PCYOX1, PLS1, GCA, GGTA1, RAB6A, ZNF43, NT5DC3, ZNF519, SPDYE1, COL15A1, TRAPPC2, OTUD6B, ZFP1, SERPINE2, NDUFA2,
RNASE8, WASF1, CCDC110, H4C3, TMEM87B, WWC1, EVI5, GFM1, IER3IP1, B3GNT1, SERINC5, PCYOX1L, MOV10, ATG101, SLC49A4, ATAD2, ADGRG1, TIPIN, NSF, SOAT1, DIPK1A, BTN3A2, SLC2A1, HNRNPA2B1, PRSS35,
SPIRE1, KLHL24, CTNNB1, STRN, AP1S3, GLT8D1, NUDT14, LACTB2, EMP2, POTEKP, CYSTM1, GOLGA1, MCM3, FNDC4, CAVIN1, CENPU, RRAGD, KAZALD1, EFL1, TCP11L2, MYADM, TAB2, ABITRAM, ADCY9, MARK2,
C4orf33, TAS2R5, SUDS3, EXTL3, F3, TRAM2, METTL4, TAF13, ZSCAN9, FKBP11, TST, PROS1, RAB27B, ZNF431, APH1B, DNAJC22, CREB5, LATS2, MDK, JUN, DCK, USP29, SGPP2, WDR76, RHBDD1,
ERAP2, CFAP68, PXYLP1, LIFR, MAP2, CCDC144NL, RCBTB2, FXN, NEDD9, RPS15, RB1, BAMBI, ZFP69B, FRAT1, JUND, HAS2, TRAPPC11, GTPBP4, PDZRN3, PAWR, SIPA1L2, WDR26, MPV17, PGM2, OR9Q1
